Organism: Homo sapiens
Source: Harmonizome dataset Carcinogenome Chemical Perturbation Carcinogenicity Signatures
Set type: small molecule perturbation
Association: gene-small molecule perturbation associations by differential expression of gene following small molecule perturbation
Measurement: gene expression by L1000 assay

Increased expression (51):
HBA1, ST6GALNAC2, PTGS2, ABCF1, SPAG4, BDH1, ANO10, TICAM1, PLSCR1, AMDHD2, HBB, HERC6, MUC1, PRSS23, CAPN1, SLC27A3, HCAR3, IKBKE, EPHA1, DEPDC5, IL1B, MEA1, MINDY1, ADGRE5, TCEA2,
ABHD11, ZMIZ1, CDC45, CYB5R1, SFI1, FKBP14, MCM5, PVALB, CIRBP, PSMF1, TEX2, MGAM, INPP4B, TINF2, ACAA1, GNA15, IFIT1, METTL17, DDTL, B3GNT4, INAVA, DHRS4, NDUFV1, SOX15, KL,
DDRGK1

Decreased expression (74):
UBE2C, NPDC1, CDC20, KIF20A, PSRC1, PLK1, KIF14, TOP2A, CCNB2, NUSAP1, CCNB1, AURKA, THAP11, ASPM, KIF4A, LBR, BASP1, TSPAN4, CENPA, ZNF263, TPX2, DLGAP5, HMMR, CDCA3, PRC1,
NEK2, OIP5, MAT2A, YKT6, CDCA8, BORA, PTTG1, PCF11, UBE2S, BIRC5, GARRE1, NDC80, TSEN2, INTS8, CCNA2, KDM3A, MTERF3, SACM1L, CDC25B, MYC, KPNA2, JMJD6, CDKN3, KRT14, IP6K2,
CDC25C, CENPF, KIF23, RACGAP1, HJURP, CKAP2, DCP1A, TRIB1, HSPA8, TROAP, ANKRD10, KATNA1, E2F6, SOCS5, MED27, SPAST, CHORDC1, INSIG1, CHKA, PBK, NCAPD2, HOXA5, ZFTA, HSPA1A

Gene set: CRCGN017_MCF10A.TP53.M_24H:F22
methotrexate 99.37 um perturbation at 24 h in MCF10A.TP53.M (Carcinogenome)
